CPC014 HA1E 6H-e3380-10.0
Homo sapiens, Enrichr library LINCS L1000 Chem Pert

Set type: genes differentially expressed after treatment with a drug or compound
Resource: https://clue.io/

Up-regulated or higher (43):
LSM14A, DR1, KIF5C, COPS8, CMAS, PRAMEF11, CDC45, IL12A, NR3C1, MAT2A, NPAS2, ANKRD10, ITCH, BHLHE40, ALDH7A1, RAB11FIP2, ESR1, PHC1, TCF12, ATP2B1, CDK10, HDAC6, HUS1, ADCY9, TUBB6,
ABCA3, NR0B2, LYST, APOBEC3A, PTPN6, MPP3, CYTH1, DDX28, C2orf72, APRT, TAF6, TIMELESS, MFNG, CA4, ECEL1, ASGR1, ACTB, IL16

Down-regulated or lower (69):
CCKAR SH3BP5 HFE CADM4 MAPKAPK2 DNAJC9 EZR ASIC2 RFC2 L1TD1 CETN3 EIF3M CEACAM5 ITGA4 GRB10 GLYAT NALF2 CEACAM6 PSMG1 CHRNA5 EYA2 IDH2 CUL9 CDK2 CREB1
ZRSR2 PGRMC1 CPNE6 LHFPL6 GLP2R CENPC ZYX FXYD7 CD28 KIF14 AP3D1 ABAT CRBN ABI2 DYNC2LI1 ZPBP COPZ2 PTPN1 BCR GAL KIAA0753 KXD1 ZSCAN12 RECK ACAA1
EML3 NUSAP1 APIP EVA1B CREBL2 GRAMD1C AMOT B3GALT2 JUN ZSCAN16 UMPS WNT6 GPATCH1 DNAJC1 ZNF586 ABCA2 USP14 GATA3 ZZEF1
